Sumatriptan-1100 mg/kg in Water-Rat-Brain-5d
Rattus norvegicus, Enrichr library DrugMatrix

Set type: genes differentially expressed in rat or human cells and tissues after a compound
Resource: https://ntp.niehs.nih.gov/drugmatrix/

Up-regulated or higher (315):
Acly, Acss2, Actr10, Adora3, Auh, Agpat4, Aifm3, Aldh3a2, Aldoc, Amfr, Ank2, Ankrd13c, Ankrd46, Apod, Arf4, Arl2bp, Arl6ip5, Arl8b, Atp5f1a, Atp5f1c, Atp5mc3, Atp5mf, Atp5po, Atp6ap2, Atp6v0b,
Atp6v0e2, Atp6v1a, Baat, Banf1, Bcas1, Bmi1, Brk1, Brox, Brpf1, Btbd1, Btbd3, C18h18orf32, C1galt1c1, Ca8, Cadps2, Calb1, Calm2, Capn15, Capn7, Cbln1, Ccni, Cdc50a, Cdipt, Cdkn2c, Cep120,
Cfap20, Chd7, Chmp5, Chordc1, Churc1, Ciao2b, Cisd1, Cisd2, Ckap5, Clta, Cmpk1, Cnp, Col9a2, Cops2, Cox5a, Cryzl1, Cs, Csrp1, Cxxc5, Cycs, Cyp26b1, Cyrib, Dab2ip, Dapk1, Dbndd2,
Dennd5a, Dgkg, Dhx16, Dlc1, Dlg1, Dot1l, Dstn, Dus1l, Dusp3, Dusp7, Dync1i2, Ece1, Ednrb, Eef1b2, Efr3a, Egln1, Ehd1, Eif2s2, Eif3h, Ergic1, Faap24, Fam237a, Fat1, Fez1, Foxa3,
Fth1, Fundc1, Gabarap, Gle1, Glod5, Glul, Gnao1, Gpr88, Grid2, Grin2c, Gsta2, Hif1a, Hipk1, Hmga2, Hmgn1, Hnrnpk, Hnrnpm, Hpcal1, Hprt1, Hr, Hrg, Hspb6, Hspe1, Hypk, Il16,
Inhbe, Inpp5a, Irf2bpl, Itga7, Ivns1abp, Jmjd1c, Kat2b, Katnbl1, Kcna2, Klc1, Klc2, Klhl7, Kmt2c, Laptm4b, Lgi3, Lhfpl6, Lig4, LOC494529, LOC690109, Lsm14a, Ltap1, Mag, Map3k12, Marchf6, Mat2b,
Mbp, Micu3, Mrfap1, Mrps5, Msl2, Mtss1, Mtus1, Mxd4, Napg, Ndfip1, Ndufa3, Ndufa5, Ndufb11, Ndufb7, Ndufb8, Ndufs2, Ndufs6, Nedd4, Neurod1, Nfib, Nlgn2, Nme2, Nop10, Notch2, Nptxr,
Nrbp2, Nrep, Osbpl9, Pabir1, Pacc1, Pan3, Patj, Pax6, Pecr, Penk, Perp, Pfdn5, Pgam1, Pgk1, Phpt1, Phyhip, Pip4p2, Pip5k1b, Pkib, Pklr, Pon2, Popdc2, Ppfia4, Ppp2cb, Prdx2,
Prr13, Psat1, Psmb4, Ptcd3, Plp1, Ptpn11, Ptprr, Pts, Rab6a, Rack1, Ranbp9, Reln, Rfk, RGD1561181, Rims1, Rmdn3, Rmnd5a, Rnf112, Rpl10, Rpl13a, Rpl23, Rpl32, Rpl35a, Rpl6, Rps11,
Rps17, Rps19, Rps3a, Rps5, Rps6, Rps7-ps20, Rps8, Rpsa, Rtl8a, Sbk1, Scg5, Scn1a, Scn1b, Sdhb, Sdhd, Sec11c, Selenof, Selenom, Selenow, Septin4, Serpini1, Sert1, Sh3bgr, Slc12a2, Slc12a5,
Slc30a9, Slc38a2, Slc6a1, Slc6a18, Smg1, Snrnp200, Snrnp27, Snx5, Son, Sorbs1, Spaca6, Stmn1, Syndig1, Syne1, Synj1, Syt4, Tacr1, Tceal8, Tcp1, Tfrc, Tgoln2, Thada, Timm10, Timp4, Tmed7,
Tmed9, Tmem50a, Tmem59l, Tmem65, Tmpo, Tob2, Tpd52l1, Tppp3, Tpt1, Trappc13, Trappc2, Tsen34, Tspan3, Tspan9, Ttc7b, Ttyh1, Txn1, Txnip, Uba2, Uba3, Uqcrh, Use1, Usp33, Vdac2, Vdac3,
Vegfa, Vmp1, Vps51, Vsnl1, Wbp2, Ywhae, Zc3h15-ps3, Zdhhc20, Zfand6, Zfp219, Zfp330, Zfp598, Zfp638, Zup1, Zwint

Down-regulated or lower (285):
Hpca, Sh3bgrl3, Ddx24, Bsn, Tspyl4, Rps15, Nit1, Ap2m1, Rgs4, Sgta, Shank3, Tst, Uchl1, Scn3b, Rtn4, Dync1i1, Igsf11, Ltbp4, Pcsk1n, Git1, Apoc1, Sncb, Pgrmc1, Ctxn1, Ywhah,
Slc48a1, Sema6a, Spetex2gl1, Tuba1b, Hrh3, Ppp3ca, Scoc, Mt3, Ptn, Pkig, Pmvk, Smad5, Psmb7, Csde1, Gpc1, Isyna1, Dlgap4, Atp1a2, Tollip, Dst, Enc1, Myadm, Anapc2, Nme1, P4ha2,
Ttc19, Cc2d1b, Acaa2, Bcr, Srrm2, Sulf2, Ina, Fam107a, Rasl10b, Matk, Gabbr1, Nsmf, Fdps, Grm3, Rbm17, Gdf1, Tle5, Gstm1, Nell2, Thra, Fmnl1, Ttc13, PMF31, Pnck, Prph,
Apoe, Syt17, Clu, Ctbp1, Bap1, Prkag1, Ywhag, Nptn, Macroh2a1, Uqcc2, Gap43, Lin7b, Sema6b, Alas1, Sub1, Dusp8, Fabp1, Mal2, Gstt3, Ar, Chgb, Nudt3, Alb, Cops9, Pcdh19,
Gria2, Arpc1a, Kmt5c, Myo9b, Acta2, Tsc2, Iqsec2, Gnb1, Camsap2, Rex1bd, Cx3cl1, Scd2, Camk1, Atp5f1d, Cacna2d1, Id3, Ift38, Msmo1, Ttyh3, Plec, Dctn5, Ccn3, Gpm6a, Sst, Tspan31,
Npy, Mapt, Slc17a7, Apoa1, Grin1, Agrn, Nudt16, Lrp1, Cox19, Map1a, Meg3, Selenop, Arl8a, Ppp1r9b, Mapk10, C1qtnf4, Nav1, Ccdc28a, Swi5, Cbx6, Map2k5, Ptgds, Hand1, Vps29, Necap1,
Pgm2l1, Rtn1, Tyro3, Prkcz, Map2k1, Cacnb3, Sae1, Rps6kl1, Ndrg4, Camk2g, Marcksl1, Stx1b, Astn1, Cldn11, Plekha1, Farsb, Clip2, Uqcrc2, Brd2, Ptprn2, Srsf5, Rab15, Rab11b, Psmb3, Rraga,
Fhl2, Cxcl12, Rab26, Pnrc1, Rhog, Gga3, Coa5, Acap3, Bag6, Ankra2, Apc, Phldb1, Prkag2, Plxnb1, Lrrc7, Mob4, Kif21a, Slc25a36, Ldhal1, Chst2, Fabp2, Hdac11, Smim48, Plekhg5, Camk2a,
Pdia3, Nnat, Hk1, Camk2b, Ndufb10, Prkar1a, Kcnb1, Ncald, Strn4, Cfl1, Degs1, Adam15, Pex2, Ppp1r1b, Ctss, Copb2, Sptbn2, Ddi2, Carhsp1, Gda, Hcfc1r1, Syt5, Crym, Nrsn1, Gnptg,
Slc25a4, Hspa8, Mllt6, Map1b, Cplx2, Chd3, Rps20, Tubb4b, Ldha, Entrep3, Baiap2, Uso1, Opcml, Apba2, Pi4ka, Bsg, Hpcal4, Grik5, S100b, Dynll1, Tmcc2, Sparcl1, Cdh13, Zmat2, Ddn,
Fabp7, Ccng1, Slc4a3, Arid2, Ncdn, Mapk1, Scg3, Atp1a3, Cdc42, Cnrip1, Psmc5, Akr1a1, Dkk3, Plpp3, Stmn3, Camk2n1, Pnp, Gng3, Dnajc8, Psmd6, Smim29, Psmd4, Itih3, Elfn2, Cspg5,
Usp5, Rab3a, Arhgap44, Epha5, Rnf114, Calm3, Mast3, Atp1b1, Ypel3, Large1
